Organism: Homo sapiens
Source: Harmonizome dataset Carcinogenome Chemical Perturbation Carcinogenicity Signatures
Set type: small molecule perturbation
Association: gene-small molecule perturbation associations by differential expression of gene following small molecule perturbation
Measurement: gene expression by L1000 assay

Increased expression (1000):
CELA2B, KRT83, RBM15B, NALF1, GPRC5D, DPF1, ICAM5, GPR132, REM1, ASIC4, JMJD4, PIK3R5, CRYBA4, HTR6, SLC9A3, CNGA1, LFNG, OR10H3, PIK3CA, PNMA3, ONECUT1, ARHGAP22, PRKCG, FRMPD4, KCNA1,
GPR162, SEMA7A, PITX3, PLCH2, CHD6, CRYBB1, PTPRN, FSCN2, PRSS16, INS, ZNF250, RTL8A, SLC2A4, NPY4R2, TAAR5, CPLANE2, CINP, PMFBP1, LIN7B, IL25, AIPL1, OPRD1, NXPH3, CEBPD, PNLIPRP1,
ZNF415, DNAI4, OR3A3, SSTR4, GHRH, EFNB3, PRKCE, BEST2, EMX1, CABP1, CACNG3, FGF5, KLK1, PPIL6, KCNC4, JHY, PSPN, PDE1B, KISS1, MTMR10, CRYBA2, MMP23B, TAB1, HOXC5, FAM90A1,
SEPTIN5, HPCAL4, INSL5, KCNQ4, NR5A1, NEUROG3, CLDN8, KCNJ5, CLDN14, ZNHIT2, FFAR3, EGF, CDH22, SLC5A2, KIF26B, KIAA0319, NECAB2, APOL5, GIPR, NFKBIL1, TPSD1, NEK11, TCP10L, GCNT4, STIMATE,
ACVRL1, HROB, ENTREP2, GJA5, TULP2, CHST4, OR10J1, PHF13, TEF, TP73, H2AP, TNFRSF13B, TACR2, GFRA4, MPPED1, ETV7, DNAH6, UPK1A, DOC2A, AMPD1, HSFX2, ADGRF1, PROP1, LINC02210-CRHR1, CARD14,
GPR68, PAX1, EFNA2, HIC1, NXPH4, LDOC1, DOC2B, TNFAIP8L2-SCNM1, SARM1, CFAP69, APOBR, CD22, KIR3DL1, VTCN1, PTPRT, MOCS1, FGD2, GRPR, PTK2B, DRP2, RPS6KA6, PARD6A, ZBTB3, BTBD8, TSKS,
ETV2, CCDC71, BMP10, PRSS50, KIAA1614, GPR27, TEX13A, PRDM12, KLK15, CALCR, CCL7, TRHDE, MOGAT3, ZNF688, AK5, CAPN9, DNAJB5, GRIN2B, MAPK4, SLC8A2, PRDM9, KCNJ4, NYX, IL1RAPL2, TBX5,
RASL11B, GP9, CPTP, JPH3, CLBA1, CCDC33, ADGRB2, CDC50B, PCDHGA11, HCN4, RLN2, OR7A10, CAMK2A, DUSP28, RIMBP2, NCR1, CELA2A, STOML1, DRD1, PDE6B, KIR2DS2, TMEM8B, NHERF2, PDZD7, GJA3,
SATB1, SLC22A14, PRRG2, ZNG1A, E4F1, BFSP2, ADRA2B, IL12A, MYH4, FRMD1, GPRIN1, TMPRSS6, PCLO, ZNF215, PFKM, IFNW1, TRIM13, IL12RB1, TMEM223, ASIC2, PRLH, NR1H2, HHLA1, NMBR, TYW2,
KCNA10, ATOH1, EMILIN2, IAPP, GHSR, SLC7A4, AANAT, ADAM30, CRYGB, SSTR3, INSRR, DGKB, ZNF350, RFX1, GUCY1B1, KCNB2, MMP2, RNF25, A4GNT, KRT32, CIBAR1, MAPK11, SYP, SIGLEC8, HRH2,
GPR176, KIR2DS4, GNA15, CAMKV, ELAVL4, PGM5, ANKRD37, SDK2, NRGN, RASL10A, CLPS, PYHIN1, ACTL6B, LRRN2, MYO15A, FSHR, ACTN3, PTGIR, S1PR2, CACNA1C, DOT1L, VENTX, NDUFAF5, GNAT1, DOK3,
SCN3B, ZNF34, ABHD8, NPHP1, B3GALT5, ST7L, DRD5, TDRKH, B3GNT4, BRSK2, PITPNM3, KRTAP5-3, LBX1, POMC, CPLX3, CHRNA4, CALY, IQSEC2, POU3F3, SLC17A7, CACNG2, LIN37, TRIM11, MPIG6B, OR11A1,
NCS1, GRIK4, PLA2G2F, RGS14, IFT54, CA7, DLGAP2, SPATA17, ACTL8, GRM5, PRAMEF10, AVPR2, ARMCX4, OPN1MW3, OR12D3, CMKLR1, CHRM5, SOX1, CCT8L2, WNT6, ITGA8, PDE6A, CASS4, FGF22, BRS3,
TULP1, AJAP1, DNAJC17, POU6F2, SLC15A3, OTOR, HTR1B, CAPN11, CELA3B, FOXH1, FGF3, CCDC169-SOHLH2, MYO3A, TAS2R1, TAS2R13, DUSP21, ANKS1B, WNT7A, KCNB1, BSN, NTN3, HSPB3, OR2H1, FEZF2, TFPT,
AKAP5, RBPJL, GPR15, AGTR2, CALHM2, P2RX3, SLIT3, CHRNG, PDYN, GHR, CRYGA, OTUD7B, ADAMTS8, RAB40A, DGKQ, TRPC4, OCM2, LYZL6, CYSLTR2, SPEG, LGALS13, TMEM143, LMX1B, ADGRB1, IL15RA,
OR2J3, SPATA7, CDH9, SLC28A1, DENND2D, CD8A, MYO16, CTRC, ALX3, PHKG2, SCN2A, S100A5, HOXB1, MLLT1, ZNF671, OR3A2, RARG, HOXB8, CABP2, UNC13A, AP4M1, GPR63, CD300C, MIER2, KCNN1,
GPR153, FKBP6, TBX4, SIGLEC6, CHRM2, OR2H2, IFT56, SLC18A3, PRMT8, TREH, TFDP2, SSBP2, ZKSCAN4, MC3R, SIGLEC9, CAB39L, GJA8, IPO13, KCNH1, ABCA4, VSX1, CEP15, FKBP8, TAS2R3, PSTPIP2,
TBX6, TAS2R7, CNKSR2, COL19A1, DUSP4, LRRK1, ARL4D, AGK, IFT140, IRF6, KCNJ1, DNAH17, PLEKHH3, PREX2, PPARD, KLHL1, CD300A, MEAK7, SPATA6L, TSNAXIP1, ADCYAP1R1, CRX, PDE4A, FGF23, PDE12,
PAX4, SLC34A1, CAMK1D, DNAH2, GJA9, RASAL1, FSD1, CNPY4, HAND2, STAT4, TRNAU1AP, PDHA2, RUSC2, SLC1A7, OXT, UPK2, CFAP43, CSRNP3, CLEC5A, KCNE1, OR3A1, ZNF35, KCNQ3, ARHGEF4, TBX2,
CIAO3, ZNF221, STEEP1, PHYHIP, FOXL1, DRC11, CD200R1, CEMP1, GABRA4, LOC102725023, HOXD12, TSSK2, TACR3, GUCY2F, XCR1, PRAMEF13, AGAP2, FOXD3, HTR1E, ATP2B3, PAOX, PLAAT2, UCP1, EPHB6, CALML3,
MROH7, DNAI1, GPR25, RHBDL1, USP29, ANO2, NPVF, MED22, TMEM231, NKX2-5, CCDC87, PCDHGA1, TSSK1B, HTR3B, ADAMTS7, OR1E1, MSI1, SLITRK2, S1PR5, LARP6, ASCL3, B3GALT4, COLEC10, ADRA1B, CACNA1B,
GLI2, TLR3, H2BC17, CLEC10A, CACNB3, CRHR2, GCG, OR5I1, BICDL1, H4C7, SPMAP2, GABRA3, PCDHA10, ST3GAL5, IL22, GRK4, THRB, CELA3A, PTPN6, KLK5, FOXB1, RXFP3, DYRK1B, CTRL, ADRA1A,
NPBWR2, OR1G1, XRCC3, KRTAP2-3, HTR1A, STYK1, RIMS1, ZNF613, FNDC8, LINC02854, GNG13, RUNDC3A, SRI, IMPG1, SCRT1, OR1D4, CYP2A13, HCRTR1, GRM7, MIMS2, NHERF4, RGS10, ZBED2, H2BC15, OR2W1,
CDKL5, FKBPL, CLXN, RAB36, TAGLN3, GUCA1B, NMUR1, MYF5, NME5, E2F2, TNNT1, SPIN2A, DTX2, DKKL1, PRKAR1B, LOC128966586, GNAT2, PRRG3, DRD2, ATP8B3, FOXG1, MGAM2, RSPH14, PTMS, EPHB1,
PLA2G2E, EPS8L1, SHH, CTRB2, GRM2, SAMD14, GPR6, BEGAIN, SCN8A, CDKL1, CRMP1, MCHR1, NPFFR1, TRPV5, PGP, CRELD2, PRKN, SYN2, C5AR2, ARHGEF9, BMP8B, NPR1, SSTR2, CCDC134, UBE2L6,
TREX2, BAIAP3, OMP, SNCB, NOVA2, SEC14L4, MYBPC3, SEMA6B, EMC10, GPR50, ATRNL1, WRNIP1, CHAC1, MAGEC3, DNASE1L2, PCDHA6, KLK14, IFT27, PRR15L, BRDT, ZNF623, CDH8, B3GALT2, GABRD, SARS1,
GPR173, SLC24A4, PGBD5, MYH15, RPGRIP1L, HMX1, BARX1, ARL4C, ZNF154, FAT2, IL1RAPL1, DAGLA, ELL, OR7C1, B3GALT1, ADAP1, MSH4, MC5R, H3-4, ACR, FBXO41, G6PC2, PGK2, GHRHR, POU3F4,
TLX2, KRT3, LRFN3, ZNF507, COQ8B, SHB, GPR21, MASP1, EID1, SERPINI2, NTNG2, OVOL3, ZNF500, SH3TC2, VGLL1, SPEF1, KIF25, SYN1, HIGD1B, ECHDC3, RAD21L1, GRK1, CCRL2, CRYM, ERVMER34-1,
OVOL2, CCDC28B, SBDS, TAS2R4, PCDHGA9, TAF5L, ZP2, ARPIN-AP3S2, TTYH1, CCDC121, CHRND, CUZD1, SLC34A2, IER5, TMEM40, PRKG1, ST8SIA5, SLC27A6, PKDREJ, KIF24, GALNT8, GABRQ, ZNF239, KCNS3, CATSPERH,
GUCY2D, RYR2, SERPINB2, MMP27, SNPH, ARMCX5-GPRASP2, NTRK1, LILRB5, CDKL3, CPA1, ESS2, PHF24, PNLIP, CAMK1G, GATA1, ARHGDIG, PAX7, GFM1, NRDE2, CCNP, PBOV1, KCNE2, MRLN, AP3M2, RAPGEF3,
GBX2, CDH20, CCDC40, CACNA1E, MLNR, ARMC7, HES2, CNTFR, OR1A2, BBS9, MS4A12, CLDN7, RAB3A, TAS2R16, HEYL, DNAAF8, KLRG1, TRIM49D2, CHRNB4, RNF17, CAMK2B, IFNA1, TSPAN2, CCKAR, ZC3H3,
SHC3, MAP3K20, ADCYAP1, PNLIPRP2, KCNQ2, TANC2, NTSR1, WNT7B, INSL6, PAPOLB, GAGE1, CFAP46, GSC2, TCEA2, MRNIP, SRD5A2, TLN2, SHCBP1L, ZSCAN9, TBCEL, MAMLD1, MROH9, H2BC11, NCR3, TEX12,
PAQR5, RRAS, TERT, P2RY4, RIMS3, SIRT4, FAABTP, ADCY10, ULBP1, FAAP20, TFAP2B, TLL2, CIITA, ARHGEF38, DNAAF1, VWA7, GPC1, MYH13, HOXA3, SACK1E, HESX1, SHANK1, EXD3, ARC, GPR37L1,
TNNT3, SPAM1, PLSCR2, RAB40C, STXBP5L, TRHR, HAO1, PCDHGA10, SURF2, EML1, POM121L2, PTGER1, HRH3, BUB1B-PAK6, GFOD2, ELOA2, CLDN9, RPUSD2, TRAPPC14, PRDM16, RIN1, CORT, FAM246A, GPR32, LDHB,
CBY1, IL36R, IQSEC3, PHEX, APOL3, FSHB, GRIK3, TREM2, MED9, ADRB1, MUC3B, CD160, OXCT2, OPN1SW, HYI, ADGB, CRYBG2, TRPC6, ZBTB7C, DLGAP1, GRAP2, HOXB3, AMN, CACNA1F, ST8SIA3,
PSORS1C1, RAB43, PEX5L, FUT1, FAAP24, GK2, KLRD1, CYB5R1, PICK1, THAP10, RBP3, GPR31, CA5B, KCNK13, P2RX6, RPL10L, H2BC3, CDY1, CDK5R2, MRM1, NPAS1, RDH5, RGL4, DNAJC28, EXOC6B,
OAZ3, NECTIN1, DENND2A, TIGD6, FN3K, EGR4, TSC22D3, SLC22A2, GTPBP10, RAB27B, UNC5C, PDCD1LG2, CSN1S1, EFR3B, WDR62, CDK5, VPS50, YIF1B, CNGB1, TTC22, CHRM4, PRH1-TAS2R14, BMP5, UCP3, GNGT2,
OR2B2, SPI1, ITIH1, GUCA1ANB-GUCA1A, CCDC177, PPIAL4H, NACAD, PTGDR2, KRT35, NEU2, CCDC102B, MED25, FGF21, TTC9, ZPBP, SRY, FAM149A, KIR2DL4, COPS6, CENPO, ADAM11, ZNF354A, ANKRD34C, CDX4, PVRIG,
ETV3, BDKRB1, TBC1D17, SORCS3, BRME1, FLNC, INHA, TRPV6, ADRA1D, ITIH4, C8G, SLC9A2, KANK3, RFPL1, GPR75, AVPR1A, SCN4A, KCNIP2, MAGIX, PCDHB8, ST8SIA2, MAPRE3, FOXE3, SLC6A12, MPP2,
CFAP45, SOX18, RFX3, AMELY, DNM1, ZNF821, MYBL1, KCNG2, SLC6A5, ZNF701, RTP4, ARL15, EHD2, CXXC4, AMIGO2, HERC3, ZIM3, LOC124900193, STARD8, RPL39L, TRIM49B, TRIM39-RPP21, SLC30A4, APOBEC3G, ANKRD2

Decreased expression (1000):
RPS4Y1, ANXA5, ALDH1A1, RHOB, ETFB, ZDHHC6, S100P, SKIC2, CLTC, GDF15, HMGA2, MAP4K4, TARBP1, PLIN2, NFIL3, OXA1L, ANP32B, SEC23A, APOA2, AGMAT, YTHDC1, RNASE7, RSAD1, CNDP2, MCUR1,
APOH, PPP2R3C, RPS6KA3, AHSG, CDK4, PCBD1, ITIH2, ODAM, LYZ, NCOA4, DDX5, HERPUD1, RPN2, ARGLU1, FASTKD5, MGST2, COL9A3, APOA1, CHMP4B, AKT1, FTL, CASC3, APOB, SRP54, EML4,
IL17RB, EZH2, MTPAP, CEBPA, NCOA6, ABCC2, CRYZ, B2M, SLC5A6, TM9SF2, ASPSCR1, WDR43, PSMG1, GPC3, GMDS, HADHB, AKIRIN1, PYGL, ANKRD17, IST1, SULT1A2, HSPD1, BIRC2, SCAND1, UBP1,
NAP1L4, TRAM2, PROS1, VIL1, SLC25A13, SREK1, TBP, CHPT1, TIMM13, ID2, PEBP1, PIEZO2, ANAPC1, IARS2, YTHDF1, UFM1, HACD2, CSE1L, HPD, IQGAP2, FKBP3, IGF2BP2, PYCR1, TXNDC5, LYRM1,
YME1L1, YRDC, NPIPB5, ABCE1, RPL36AL, RBM6, FBXO7, HSPA5, RBM39, TTC28, PROM1, SDR39U1, EHBP1, VAT1, NPR2, PTCD3, BZW1, LRPPRC, CHKA, SUPT16H, NCBP3, ANKRD10, ACIN1, RANBP9, KIF5B,
CD320, PRPF39, PUM2, SSR1, SLC35D2, REV3L, CCNA2, YWHAB, TRPC4AP, ACY1, IBTK, ACTG1, PFAS, IGF2R, STAM, MTTP, WDR12, APOC3, SIAH2, CTSH, SRSF6, ZMPSTE24, ATP6V1G1, SLC39A14, BST2,
ABCB6, HLF, MARCHF7, POLA1, B4GAT1, HNRNPK, KDM3A, TCERG1, NEMF, KIF14, CD164, MBNL3, VDAC1, MCM3, RNF220, PRMT5, CAPN7, GOLPH3, UQCC1, PABPN1, DONSON, IPO4, TPX2, SIRAL2, CTSA,
ASAP1, NDUFA10, UQCR10, PHKB, NNT, SMG8, IGF2, UBE4A, TOR1AIP2, RTRAF, PPM1D, IMPA1, SRSF2, ZMYND11, WDR6, ABCF3, NHERF1, A1CF, STAMBP, MARF1, SEC16A, TMEM135, STOM, ESF1, MSX1,
KIF1B, C1GALT1, AMBP, CFI, SSUH2, SNF8, ORM1, SLC19A2, SESN1, AFG3L2, HNRNPF, ETNK1, SERPIND1, SH3BP4, GCSH, STK25, PPP2CA, TBC1D4, TMX1, RETSAT, SERINC5, RBM28, CSK, TOR1AIP1, SMIM10L1,
COCH, WDR11, UTP20, NEK9, TIA1, RFK, GIGYF2, HADHA, CNRIP1, DNAJC10, COMMD3-BMI1, WAPL, MED24, ANKRD40, C5, PAXBP1, TFB1M, PCNA, MTMR2, RAB4A, LUC7L3, ALG8, SEC31A, C2CD5, DNAJC9,
HSP90AA1, TLE1, TRIAP1, PPM1H, APPL2, FABP1, CASP7, ASDURF, LBR, ZBTB11, NEDD8, PSMD10, ZC3H7A, ITCH, MRPL3, SERPINC1, GGNBP2, XPOT, SERBP1, SCAF8, XPO1, PHB1, FABP5, DENND5A, PARN,
PIK3R4, BMS1, NRIP1, ZBTB35, TRIP12, HSD17B12, SLC38A10, NDRG3, SLC25A2, PRDX1, GALE, CCT3, CRY1, YTHDF2, HNRNPR, ECD, ALDH18A1, DGKD, MED17, PARP4, ATP1B1, PJA2, CLCN5, POLR2B, GOLGA3,
ATG9A, YAP1, TMEM87A, SERINC1, SPHK1, MRPS2, EDF1, SPTLC1, COPB1, ARL5A, RELN, APLP2, SLC35H1, DNAJC5, MEX3C, HNRNPDL, DYNC1H1, POTEF, RPS15A, DENR, ATMIN, TMEM123, SLC7A6, SECISBP2, TBCA,
KANSL1, SNX6, STAU1, CEMIP2, YTHDF3, PPP6C, SLC43A1, AUH, SRSF9, MAGED1, DAZAP1, JMJD1C, TSPAN14, ZCCHC8, RBBP6, NIPSNAP1, HSPE1, SACS, STX16, CSTF1, PIPOX, PLOD1, SENP2, PNN, SON,
VPS35, PSMB5, SNX24, GOLGA6L9, ASCC3, TAF1D, MRPL19, SNX5, CHMP7, TXLNA, RBM14-RBM4, ZFYVE16, DCXR, IARS1, ASAH1, BLMH, BRD7, DNAJB2, PSMA3, FOXN3, DHRS2, JPT1, PDZD8, HNRNPM, PARP1,
ATP6V0E2, RBP4, TGFBR2, FLVCR2, ORM2, FXN, SUCO, MEMO1, HDAC1, DUS1L, JARID2, USP8, ATAD2B, ADPGK, FAM53C, URM1, EAPP, SEC23IP, ZNF518A, SPOP, P4HB, SPAG9, HNRNPA2B1, SRSF3, CPB2,
ARL6IP1, A2M, NOLC1, PSMD1, YIF1A, MTUS1, F5, OSBPL9, KAT7, AKAP8, IPO7, LANCL1, RPS27L, HSD17B11, COQ10B, MACF1, CHSY1, IGFBP1, MRPS30, FGG, NPC1, NUP98, UGGT1, SLC17A9, LAMB1,
TM9SF1, RBM25, TARS1, TENT5A, IDE, ZNF266, GRSF1, LGR4, SS18L1, PRPSAP1, RNASE4, LRBA, ACSS3, SFPQ, SRPRB, POP5, NUBPL, LYRM4, APOE, REV1, ZNF106, MRPL12, U2SURP, QDPR, PRPSAP2,
PREB, FRS2, INPP5A, MMP24-AS1-EDEM2, SOBP, TAF11, SERPINA3, CIDEB, DDB2, LYSET, KRT10, GPATCH8, TMEM185B, GTPBP8, HEXIM1, GALNT2, HEATR3, MRPL23, LOC128125822, PHF10, SERPINA7, RNF114, NUP43, MDN1, ASXL1,
SLC41A3, PGC, SEPTIN2, IKZF5, GIPC2, ATP7B, DNMT3B, CAPZB, LARS1, FOXK2, SNAPC1, MSL2, GNPAT, POGLUT1, CDK7, EPB41L2, EIF3B, SPTBN1, SET, TBCB, ELOVL2, VPS26A, RALGAPB, APEX1, PRP4K,
SLC35B1, GAA, CMPK1, ARFGEF2, BCLAF1, CNPY2, MPHOSPH10, THOC2, HNRNPH2, GOLGA4, FNBP4, USP1, SOAT1, CYP27A1, DHRS4, DDX46, ZNF189, PLAC8, CNNM3, NACC2, RAB5IF, P3H1, UAP1L1, SF3B1, DSN1,
SIAH1, CDIPT, CRLF1, COX15, SLC39A6, NFS1, EIF5B, RPS27, SORD, AIMP1, ABCG5, CEP43, ASGR2, APOM, AAR2, AGPS, RBBP4, VDAC2, CD99, PABPC1, ECHS1, ITFG1, PIK3C2A, UQCRC2, SMC5,
PLK1, PCMTD2, DAD1, PLEKHB1, ERLIN1, SEC24A, TNFRSF10B, DCPH1, SAE1, RBM15, SEC61B, UCKL1, ISCA1, LAMP2, STRN3, NCK2, GPBP1L1, LCAT, ARFGAP1, CLPX, TIMM10B, CDK6, ALDH9A1, ZNF281, SUMF2,
NFKBIA, LARP4, ERP29, SLC27A2, PIGG, SETD5, CIRBP, ENTR1, COX5A, EIF5, NAA35, MED23, METTL17, LAMC1, SCFD1, SEMA3B, APOC1, RPIA, CAPRIN1, NAE1, SUSD6, SERPINF1, RPS26, SH3D19, VCPKMT,
FUT8, HLA-A, ECHDC1, SLIRP, WAC, FAM8A1, NRBF2, LRRC59, CXADR, CYP1A1, NELFCD, CCN2, ZHX2, TSPAN3, TIGAR, MICU2, RPS13, PRKAR1A, NR0B2, BLVRA, PDE3B, ZWILCH, IL36G, VPS54, TJP2,
ZBTB24, KMT5B, DCTN4, GMPPA, UBXN8, TUBB2B, TOP2A, NOL7, RPRD2, AXIN1, RANBP2, NDUFB1, HNRNPU, SLC47A1, LGR5, ATP5MC1, SECISBP2L, GCNT1, SAC3D1, GUF1, ATP5PD, ADAM10, TPCN1, CCT7, ACBD3,
AIMP2, ATP1A4, CPNE1, WDR33, CPSF6, IMMT, PSMB1, MX2, GDI2, ZMAT3, THUMPD1, ABCA5, MTIF2, CNOT7, PAAF1, BECN1, NCSTN, LGALS3BP, SMCO4, RBM10, AGFG1, ANAPC5, RIOK2, MAPK6, PHYH,
SRRM1, ELAVL1, GCFC2, KRR1, POLR3E, RPL39, HIBCH, MAK16, SPATA20, DHX29, MAPK1IP1L, ISCU, SLC16A1, HDLBP, NQO2, EIF3CL, PUM1, INTS3, EIF4E, ARFGAP2, SLC25A36, CCDC59, NPLOC4, BICD2, CAPRIN2,
SPAST, ITPRID2, MRPS16, UBB, SLC35F2, CRYL1, XPO6, FOXJ3, SPPL2A, CPVL, SEC13, GAPVD1, AGTPBP1, CTDSP1, ANP32E, MTR, H3-3A, SHOC2, SLC22A5, DDX1, MTCH2, PTBP1, MRPS35, PDZK1, TRA2B,
AGAP4, ASF1A, ACSL3, LOC112694756, CH25H, MZT2B, NSMF, EIF1AY, HSPA9, RPL27A, NSMCE4A, PPFIBP2, MIS12, ZBTB20, DDB1, ORC6, RNF144A, NASP, SEH1L, BNIP2, NCOA3, HEATR1, PSME1, VCP, MUL1,
AP1AR, ZNF587, DPH2, SHCBP1, PITRM1, SF3A1, RBM5, FKBP10, SKIC3, IMPDH2, ARHGAP12, PPP2R2A, CHD1, PMP2, KLC1, KIAA0232, DUSP9, PRKDC, EIF4G1, SEMA4D, TTC31, UTP18, ADO, CRTC3, SRSF8,
ZNF638, TRIM26, G3BP2, CEP85, PEG3, MAPRE1, PSMD3, KDM5D, ASGR1, TBX3, CDR2, TSTD2, GCNT3, SEPHS2, GLG1, RABGGTB, NONO, ADI1, DNM1L, SBNO1, KPNA3, SLC16A6, ENTPD6, FLNB, FBF1,
MRPL39, TULP4, CTPS1, BABAM2, TMT1A, NCBP2, UPF2, MNAT1, CLTA, FOXRED2, HAUS4, PAK1IP1, CKAP5, STX17, MAP3K4, ZNF443, BLTP3B, SEC61A1, MCM10, MARCKSL1, LRPAP1, FCHSD2, RPLP1, MTO1, CPPED1,
TIMM23, SCML1, PLCG1, CAPNS1, BRD3, MBIP, CTR9, LPGAT1, MPZL1, MLEC, HSD17B7, ASCC1, BCL7B, EIF3A, DLK1, GOLGA8A, QPRT, ITGA6, PTGES3, CORO1C, FER, USO1, NIP7, KIN, DDX18,
RPS6KC1, RPS2, TCF12, CNOT9, TESC, RAPGEF6, NPC1L1, HMOX1, RPS29, USP7, PPIG, RPL37, COLGALT1, PIP4K2A, LIN7C, OGFOD1, ERH, MRS2, CMC2, SCCPDH, JADE1, MYC, OS9, RETREG3, GID8,
GGH, COQ2, TGFBI, HDDC2, LTN1, HNRNPD, UROS, MGA, PCBP4, SPG11, XPO7, NME1, TSPAN8, MRPL46, EIF4B, ZNF556, PAQR3, CLK4, HSDL2, HMG20A, RPL36, TOP1, ENTPD4, PHF2, STAT3,
GK, MED13L, DHRS11, PIP5K1B, DMAC2L, PTPN12, TRIM9, EEIG1, PRKCZ, KPNA2, EP300, TSNAX, HMGB1, CERS6, TERF2IP, RPLP0, COMMD3, CDC123, RASSF1, RPS19, RPL23A, NSMAF, NUP210, UBA2, CSP2,
BAG2, TSPYL1, CBX3, PDF, PELI2, DNAJC15, ENOPH1, ZC3H15, SMAD2, NISCH, RDH11, PSME2, CRTAP, USF2, SLC2A8, LOC124907782, ABLIM1, DLGAP5, CTNNB1, G3BP1, LASP1, EXOSC8, CLOCK, PPIP5K2, FAM168B,
HACD1, FCGRT, ENDOG, RMND5A, SOAT2, XRCC5, PCYT2, AGPAT5, RBM4, POLR3D, UBE2G2, UNG, BRIX1, CYTH1, GRID1, KDELR2, MRPS7, HKDC1, AK4, NAA15, MTG1, PAICS, RPS23, MRPL33, CCNL2,
PXMP2, UBE4B, CCL20, LRP5, HS2ST1, PM20D1, KIF20A, UBIAD1, JTB, PDCD11, TBCCD1, LCMT2, DHTKD1, SLC4A1AP, NUP133, ASH2L, TSPYL4, SIRT7, CHCHD3, ECI2, ACTN4, PTPRG, INTS13, TAGLN, MAGT1

Gene set: CRCGN015_HEPG2_48H:J17
n-(1-naphthyl)ethylenediamine.2hcl 33.66 um perturbation at 48 h in HEPG2 (Carcinogenome)
